Set: AB-01-NB05_0.1uM
Species: Homo sapiens
Database: Harmonizome dataset NIBR DRUG-seq U2OS MoA Box Gene Expression Profiles
Description: Dose=0.1uM, Rosiglitazone, PPARgamma Agonists;Insulin Sensitizers targeting PPARA, PPARG (Novartis, 77999)
Link: https://pubchem.ncbi.nlm.nih.gov/compound/77999
Set type: drug perturbation
Association: gene-drug perturbation associations by differential expression of gene following drug perturbation
Measurement: gene expression by RNA-seq

Increased expression (28):
- VAPA (VAMP associated protein A)
- RPS14 (ribosomal protein S14)
- KLRC3 (killer cell lectin like receptor C3)
- S100A2 (S100 calcium binding protein A2)
- NDUFA11 (NADH:ubiquinone oxidoreductase subunit A11)
- FAU (FAU ubiquitin like and ribosomal protein S30 fusion)
- RPL18A (ribosomal protein L18a)
- RPS16 (ribosomal protein S16)
- RPS29 (ribosomal protein S29)
- RPS27 (ribosomal protein S27)
- RPL38 (ribosomal protein L38)
- CCT7 (chaperonin containing TCP1 subunit 7)
- TRIAP1 (TP53 regulated inhibitor of apoptosis 1)
- RPLP2 (ribosomal protein lateral stalk subunit P2)
- COX8A (cytochrome c oxidase subunit 8A)
- C19orf33 (chromosome 19 open reading frame 33)
- RPLP1 (ribosomal protein lateral stalk subunit P1)
- SSR4 (signal sequence receptor subunit 4)
- RPL37 (ribosomal protein L37)
- NFATC4 (nuclear factor of activated T cells 4)
- ROMO1 (reactive oxygen species modulator 1)
- RPL37A (ribosomal protein L37a)
- SNRPD2 (small nuclear ribonucleoprotein D2 polypeptide)
- ATP5F1E (ATP synthase F1 subunit epsilon)
- ZFYVE9 (zinc finger FYVE-type containing 9)
- DNLZ (DNL-type zinc finger)
- NDUFA9 (NADH:ubiquinone oxidoreductase subunit A9)
- CHURC1-FNTB (CHURC1-FNTB readthrough)

Decreased expression (14):
- MAT2A (methionine adenosyltransferase 2A)
- GSK3B (glycogen synthase kinase 3 beta)
- DHRS2 (dehydrogenase/reductase 2)
- NPR2 (natriuretic peptide receptor 2)
- NVL (nuclear VCP like)
- PKM (pyruvate kinase M1/2)
- MAF1 (MAF1 negative regulator of RNA polymerase III)
- TRAPPC1 (trafficking protein particle complex subunit 1)
- MTMR2 (myotubularin related protein 2)
- HSPA1A (heat shock protein family A (Hsp70) member 1A)
- MAGEA3 (MAGE family member A3)
- IDH2 (isocitrate dehydrogenase (NADP(+)) 2)
- NSMCE1 (NSE1 component of SMC5/6 complex)
- FKBP10 (FKBP prolyl isomerase 10)
